Gene list: CPC013 HEPG2 6H-BRD-K69852452-10.0
Species: Homo sapiens
Database: Enrichr library LINCS L1000 Chem Pert
Set type: genes differentially expressed after treatment with a drug or compound
Resource: https://clue.io/

Up-regulated or higher (138):
AASS, ABCA1, ABHD2, ABI2, ADAM19, ADGRB2, ADH5, ADRA1A, AGGF1, ALDOB, AMDHD2, AMT, AMZ2, ANKRD12, ANXA2P1, AP1M2, APBB2, APEH, APOO, AQP1, ARHGAP25, ARHGAP28, ARHGAP33, ARHGAP35, ARMC9,
ASRGL1, ATXN7L1, B3GALT1, BAIAP2, BCLAF1, BEST2, BHMT, BNC2, C11ORF48, C11orf71, C5, CACNA1I, CALD1, CASKIN2, CASP6, CCDC59, CCL25, CCND3, CCNT2, CCR3, CD81, CD84, CDC45, CDH15, CDHR1,
CENPS, CEP97, CHI3L1, CHMP1B, CIDEB, CLDN7, CLN3, COQ8A, CRKL, CTRB2, CYB5B, CYLD, DAP, DDX31, DHTKD1, DICER1, DNAJA3, DYNC1LI1, EDA, EDEM3, EN1, EP300, ERG, ERGIC3, ERLIN1,
ESR1, EZH1, FNBP1, FUT6, GAPDH, GBP2, GCAT, GRID2, GRM1, GYG2, HADHA, HDC, HEBP1, HEMK1, HLF, HLTF, HNF4G, HSP90B1, HSPH1, IFNA2, IGHM, IL16, INHBE, ISOC1, ITGB5,
JPT2, KIF5C, LOXL1, MAIP1, MAP2K4, MELK, MPIG6B, MYO10, NREP, NUCB1, NUSAP1, PHGDH, PKP3, PLK1, PMAIP1, PMM2, PRCP, PRKAR1B, PRY, PSMD9, PTK2B, REG1CP, RHOV, RITA1, SH3BP5,
SLC5A6, STMN1, SYNGR3, TM9SF3, TMEM258, TOMM70, TRAPPC11, UTP25, VAMP2, VWA7, ZBTB3, ZFP36, ZNF586

Down-regulated or lower (72):
ABR, AGER, ALDH7A1, ALMS1, ALOX5AP, AP1S1, AP3S2, ARIH2, ASCL1, ASPH, CAPN9, CCDC88A, CDC14B, CDK2AP1, COL4A3, COPB2, COPS7B, COX7C, CRYBB1, CRYZ, CTSE, CTTN, CXCL2, CXCR5, CYP2E1,
DAG1, DCHS1, DNAH3, DNM1L, DUSP7, EBP, EID1, EPS8L2, FBLN1, GINS3, GZMK, HSPA14, IDH3A, IGF2R, IL6ST, IMPDH1, ISL1, ITCH, ITGA8, JHY, KAT8, KRT10, LDLRAP1, MAPKBP1, NR3C1,
NR3C2, NR4A3, NSUN5P1, P2RY14, P2RY2, PDE4DIP, PIGC, PREP, PSG1, QKI, RAF1, RBCK1, RBKS, SYTL2, TEAD3, TXNRD1, WNT7A, WSB1, WSB2, XK, ZNF10, ZNF821
